Organism: Homo sapiens
Source: Enrichr library LINCS L1000 Chem Pert
Set type: genes differentially expressed after treatment with a drug or compound
Resource: https://clue.io/

Up-regulated or higher (20):
ACSF2, AKR1C3, ARHGAP35, CDK10, CHIC2, CRB1, CTBP2, DYNC1LI2, ERBB3, EXT1, GAL, GAPDH, H2BC8, HK2, IDH3B, IFT81, MLEC, NR3C1, PTMA, SLC22A1

Down-regulated or lower (42):
- EHMT1 (euchromatic histone lysine methyltransferase 1)
- ZNF787 (zinc finger protein 787)
- ST3GAL6 (ST3 beta-galactoside alpha-2,3-sialyltransferase 6)
- LRRC15 (leucine rich repeat containing 15)
- ZNHIT6 (zinc finger HIT-type containing 6)
- PNLIPRP2 (pancreatic lipase related protein 2 (gene/pseudogene))
- CCL5 (C-C motif chemokine ligand 5)
- GAS1 (growth arrest specific 1)
- GRN (granulin precursor)
- CD7 (CD7 molecule)
- ZNHIT2 (zinc finger HIT-type containing 2)
- ADRB2 (adrenoceptor beta 2)
- CDC14B (cell division cycle 14B)
- PMPCA (peptidase, mitochondrial processing subunit alpha)
- ZNF783 (zinc finger protein 783)
- RARB (retinoic acid receptor beta)
- HLA-DRA (major histocompatibility complex, class II, DR alpha)
- BCAT1 (branched chain amino acid transaminase 1)
- BEND5 (BEN domain containing 5)
- CCDC81 (coiled-coil domain containing 81)
- EIF3M (eukaryotic translation initiation factor 3 subunit M)
- SMC4 (structural maintenance of chromosomes 4)
- NPRL3 (NPR3 like, GATOR1 complex subunit)
- ZNF79 (zinc finger protein 79)
- COPS7B (COP9 signalosome subunit 7B)
- NFE2L2 (NFE2 like bZIP transcription factor 2)
- AGPAT5 (1-acylglycerol-3-phosphate O-acyltransferase 5)
- NR2F6 (nuclear receptor subfamily 2 group F member 6)
- ZNHIT3 (zinc finger HIT-type containing 3)
- DLG1 (discs large MAGUK scaffold protein 1)
- GP2 (glycoprotein 2)
- DMP1 (dentin matrix acidic phosphoprotein 1)
- NOX1 (NADPH oxidase 1)
- TMEM230 (transmembrane protein 230)
- CCL18 (C-C motif chemokine ligand 18)
- WASHC3 (WASH complex subunit 3)
- KAZN (kazrin, periplakin interacting protein)
- ENPP1 (ectonucleotide pyrophosphatase/phosphodiesterase 1)
- PYGL (glycogen phosphorylase L)
- ITGB3 (integrin subunit beta 3)
- COPS8 (COP9 signalosome subunit 8)
- BLVRA (biliverdin reductase A)

Gene list: CPC013 ASC 24H-wortmannin-10.0
